Organism: Homo sapiens
Source: Enrichr library RNA-Seq Disease Gene and Drug Signatures from GEO
Set type: genes differentially expressed between conditions of a GEO RNA-seq study
Resource: http://www.ncbi.nlm.nih.gov/geo/

Up-regulated or higher (496):
NEXN, APLP2, CS, PLCG1, MTURN, ATP5IF1, OBSCN, EIF3C, MOAP1, C17orf107, CUL4A, CFH, NPR3, DYNC1H1, GYPC, OGT, AHNAK, NDUFS1, ASAH1, NBR1, RP11-206L10, HIPK2, CTDSP2, DKK3, MYH7,
MATN2, MYOM1, TRAK2, HNRNPK, TRAK1, DVL3, MRC2, NISCH, MAST2, MYO15B, ZBTB47, GPNMB, COL14A1, PROS1, AP2B1, TSPYL2, MYLK3, ARMH3, PRRC2B, DELE1, B4GALNT3, MAFK, ANGPTL2, POLR2A, SREBF2,
TSC22D3, CHD4, CAMK2B, RGS2, IGFBP2, UNC45B, KANK2, MYO18A, PRKAR1A, FHL2, RBM20, RPL15, LAMB1, NOTCH4, PRELP, WNK2, DSP, RNF213, IGF2R, TM7SF2, POSTN, RAB11FIP1, USP11, MYBPC3, APP,
ANTXR1, KLHL3, PPFIBP1, ARIH2, UBA7, ADCY5, CHPF, MPDZ, PLIN4, RPS6KA2, NR4A2, TERF2IP, MEF2A, FAXDC2, GSN, LBH, CHRNE, DST, BRD2, MYH10, SBK3, ADAMTS7, CPT1B, PKD1P1, MYO18B,
RERE, ATP1A3, HBB, ARHGEF9, UBE2H, JUP, MYOZ1, RABGAP1L, SPRY4, HEPH, SEC31A, SMARCA2, SNRPN, GIGYF1, SF3B1, HBA2, MTUS2, PLEKHA6, WDR6, RNF216, SPTB, CRTAP, VIM, CXCL12, LUM,
CCN2, CTNNB1, EMC10, COPA, RPS4Y1, CH507-42P11, COL15A1, PPP1R12B, NPIPB3, C7, SELENOP, EPB41L2, TNS3, SORBS1, SLC25A20, FMNL3, MT-ND4L, LTBP2, PRG4, RBM5, ALDH6A1, HLA-DQA1, SLC5A1, SPTAN1, HUWE1,
PIK3R1, PKD1, PKP2, DNAAF9, LTBP1, HADHA, SH2B1, SVIL, HLA-DRB1, SLC12A4, ADGRA2, KMT2D, FBXO32, PNISR, TIMP3, NARS1, SDHA, PDPR, FZD4, CYBRD1, ACSL1, PPM1K, TOB2, TGOLN2, MT-CO1,
SORT1, LMO7, LIMCH1, LAMA2, DCAF8, EIF4A2, CD36, HLA-DRB4, MTRNR2L12, MAP4, TXNIP, VPS39, PDXDC1, NFASC, PABPC4, SPTBN1, PIK3IP1, SLC6A6, LAMB2, ADH1B, DGKZ, MLLT6, NPPB, SPP1, NFE2L1,
HNRNPUL1, AL513122, RBM24, RNF207, STX16, SEC14L1, PRNP, TNRC18, SPEN, MATR3, CSRNP1, TNC, CAVIN2, ACACB, RPL10, HSDL2, BAZ2A, DDX17, CAP2, ADPRHL1, PYGB, MYH7B, CDH5, SVEP1, FMO2,
RBL2, MAN2C1, ANKH, INTS3, TACC2, MYPN, PRPF8, ID4, HBA1, ZNF331, USP22, ANKRD1, GPD1L, EEF2, DDIT4, CD9, IGFBP7, UBA1, RASSF4, NES, PTN, WASF2, VCL, NPIPB5, NEK9,
IGFBP3, CCND1, CRYM, ADA2, PTPRM, NRAP, HERC1, VEGFA, HSP90AB1, CSDE1, DUSP1, AQP7, SNRNP70, MFN2, PABPC1, FYCO1, AZGP1, CTNND1, COLQ, PXDNL, SYNE1, SNRNP200, CH17-472G23, PITRM1, TIMP2,
SYNPO, GOLGA8A, TNS1, NRBP2, EHBP1L1, HDLBP, CDS2, MAU2, ADCY6, MAGED2, TEF, BCL9L, TNPO2, TLN1, FOSB, SUN1, LDB1, MACF1, WASH5P, CDH2, RPL9, CTSD, C10orf71, BCL2L2, AC255361,
BTNL9, HLA-DPA1, NCKIPSD, TXNRD1, ABR, SLC4A3, SQSTM1, INMT, GOLGA2, NUMA1, SBK2, THBS4, HLA-E, SGCD, FITM2, ZNF385B, SGSM1, NNT, SMYD2, ARHGAP1, COL1A1, MAPK8IP3, NOTCH3, IDS, KANK1,
HLA-DRA, CCDC141, HLA-A, HNRNPA1, ACO2, KIF13A, CALU, HLA-DRB5, ST3GAL1, AFAP1L1, XAF1, H6PD, TTLL3, TOM1L2, MXD4, STAT1, TENM2, FOS, TXLNB, SYNPO2L, CRY2, CTNNA1, DDB1, ANKRD11, HBP1,
MICAL3, BGN, UCHL1, HIF3A, EFEMP1, CDC42BPB, PACS1, KDM3B, STAT2, PER1, HTRA1, PLCE1, ADIPOQ, SRSF5, TJP1, CES2, NLRP1, PFKM, DCUN1D2, CDH13, CD74, MT-ND5, AEBP1, MYZAP, ITGB5,
CORIN, HLA-DMB, ADAR, FRZB, PRRC2A, GTF2I, CEP85, OXCT1, JCAD, TBC1D8, AGRN, SPARC, INPPL1, PCBP2, NR4A1, SLC40A1, SRCAP, FMOD, TNK2, KDM6B, CP, COL1A2, GRIP2, GANAB, TMEM71,
CFLAR, VASH1, EEF1A1, SLC9A1, MAGED1, FGF1, PLXDC2, HSPA2, LENG8, PDE8B, COMP, CCND2, LRP5, TMEM182, FBXO40, ACAT1, KDM2A, SLC8A1, CSF1R, COL8A1, AKAP6, HSPG2, FN1, MYOM3, PSAP,
ITLN1, PARM1, PAM, MT-ATP8, ZBTB4, DENND5A, EIF4B, ARHGEF17, THRA, TPCN1, VWF, EIF3L, CUX1, ATPAF1, ATXN2L, LTBP3, HLA-DPB1, SORBS2, GNAS, CALM3, CALCOCO1, EIF3A, BTG1, ENG, CCNL2,
EIF4G2, MEGF8, MGLL, NMNAT2, SLIT3, MYOM2, PLXNB2, OBSL1, LARP1, PLIN1, NEB, HNRNPUL2-BSCL2, SRRM2, GAB2, ZNF106, ECHDC2, OGA, COL3A1, PHLDB1, RPS9, NOMO3, ALPK3, GPRASP1, MLYCD, PLEC,
RUSF1, MGP, SMARCC2, CTTN, EZH1, CMYA5, AKAP1, RCAN1, COL21A1, MICAL2, LTBP4, ULK1, NFIX, NACA, DPT, R3HDM2, DDX24, PLXND1, SLC25A6, MPRIP, CHGB

Down-regulated or lower (498):
ACADVL ACKR1 ACTA1 ACTA2 ACTB ACTG1 ACTN2 ADAMTS4 ADAMTSL4 AHSA1 AK1 AKR1B1 ALDH2 ALDOA ALDOC ANAPC16 ANXA11 ANXA2 ANXA5 ANXA6 APOD AQP1 ARPC2 ASB2 ATF4
ATP1A1 ATP1B3 ATP2A2 ATP5F1A ATP5F1B ATP5F1C ATP5F1D ATP5F1E ATP5MC1 ATP5MC2 ATP5MC3 ATP5ME ATP5MF ATP5MG ATP5MJ ATP5MK ATP5PB ATP5PD ATP5PF ATP5PO AURKAIP1 BAG1 BSG BTG2 C11orf96
C1QB C1QTNF1 C1R C3 C4B CALD1 CALM1 CALR CAPNS1 CCDC69 CCDC80 CCL2 CCN1 CCT3 CCT7 CD14 CD151 CD163 CD59 CD63 CD81 CD99 CDC37 CEBPD CFD
CFL1 CFL2 CHCHD10 CHCHD2 CHPT1 CKB CKM CKMT2 CLIC1 CLTB CLU CNN1 COL6A1 COL6A2 COQ8A COX4I1 COX5A COX5B COX6A2 COX6B1 COX6C COX7A1 COX7B COX7C COX8A
COXFA4 CPLX3 CRIP2 CRISPLD2 CRYAB CSDC2 CSRP3 CST3 CTSB CTSL CXCL14 CYB5R3 CYC1 CYCS DBNDD2 DCN DEPP1 DES DHRS9 DMPK DPP7 DPYSL3 DSTN DYNLL2 DYNLRB1
ECH1 EDF1 EEF1A2 EEF1D EEF1G EGLN3 EIF1 EIF3K EIF4A1 EIF4EBP2 EIF5A ELN ENO1 ENO3 ETFB ETS2 F13A1 FABP3 FABP5 FAM107A FBLN1 FHL1 FKBP1A FKBP3 FLNA
FLNC FLOT1 FSTL3 FTH1 FTL FUNDC2 FXYD1 GADD45B GADD45G GALNT16 GAPDH GFPT2 GLUL GOT1 GPC1 GPX3 GPX4 GSTT1 GTF3A H3-3A H3-3B HHATL HINT1 HLA-B HLA-C
HMOX1 HNRNPA2B1 HRC HSP90AA1 HSP90B1 HSPA1A HSPA1B HSPA5 HSPA8 HSPB1 HSPB6 HSPB7 HSPB8 IDH2 IDH3A IER3 IFITM2 IFITM3 IGFBP4 IGFBP5 IGFBP6 ILRUN ITGA7 KCNIP2 KIF1C
KLHL31 KLHL41 KRT8 LAPTM4A LDB3 LDHA LDHB LGALS1 LGALS3BP LIMS2 LITAF LMNA LMOD1 LRPAP1 LTAP1 LYVE1 MAP1B MAP7D1 MAT2A MB MDH1 MDH2 MFAP5 MICOS10 MMP15
MORF4L1 MRAS MRFAP1 MRPL12 MRPL33 MRPS25 MT-ATP6 MT-CO2 MT-CO3 MT-CYB MT-ND1 MT-ND2 MT-ND3 MT-ND6 MT2A MTATP6P1 MTCH1 MTRNR2L1 MTRNR2L10 MTRNR2L11 MTRNR2L6 MUSTN1 MVP MYBPHL MYH11
MYH6 MYL12A MYL2 MYL3 MYL4 MYL6 MYL7 MYL9 MYOZ2 NAMPT NDRG1 NDRG4 NDUFA1 NDUFA11 NDUFA12 NDUFA13 NDUFA5 NDUFA6 NDUFA8 NDUFAB1 NDUFB1 NDUFB10 NDUFB11 NDUFB2 NDUFB3
NDUFB4 NDUFB9 NDUFS5 NDUFS6 NDUFS7 NDUFS8 NDUFV1 NDUFV2 NDUFV3 NEBL NFXL1 NHERF2 NIBAN1 NKX2-5 NME2 NMRK2 NNMT NT5DC2 NUCB1 NUDC NUDT4 OAZ1 P4HB PARK7 PDHA1
PDIA3 PDIA4 PDIA6 PDLIM1 PDLIM3 PDLIM5 PDLIM7 PEBP1 PERM1 PFN1 PGAM2 PGK1 PGM1 PHB1 PI16 PIM1 PKDCC PKM PKN1 PLA2G2A PLAAT3 PLTP PMP22 POLR2L POMP
PPIA PPIB PPP1CC PPP1R1A PPP1R3C PRDX1 PRDX2 PRDX5 PRDX6 PSMA7 PTDSS1 PTGDS PTMA PTMS PTP4A2 PTP4A3 PYGM QSOX1 RACK1 RAMP1 RBM38 RBPMS2 RHOC RNASE1 RNF10
RPL11 RPL13 RPL13A RPL17 RPL18A RPL19 RPL21 RPL22 RPL23 RPL24 RPL27 RPL27A RPL3 RPL32 RPL36AL RPL37A RPL38 RPL3L RPL4 RPL41 RPL6 RPL7 RPL8 RPL9P8 RPLP0
RPLP1 RPLP2 RPS10 RPS11 RPS12 RPS13 RPS15 RPS17 RPS18 RPS2 RPS20 RPS24 RPS25 RPS26 RPS27A RPS28 RPS5 RPS6 RPS8 RRAD RTN4 S100A1 S100A10 S100A11 S100A4
S100A6 S100A8 S100A9 SCARA5 SDHB SELENOW SERF2 SERPINA3 SERPINB6 SERPINH1 SFRP5 SIRT2 SLC25A3 SLC25A4 SMPX SMTN SNTA1 SNU13 SNX22 SNX3 SOCS3 SOD1 SOD2 SOD3 SRL
SRP14 SSU72 STARD10 STAT3 STOM STYXL2 SUCLG1 SYNM TAGLN TAGLN2 TBC1D1 TCAP TECRL TGFBI TGM2 THBS1 TIMM17A TIMP1 TLE5 TM4SF1 TMEM176A TMEM176B TMEM59 TMSB10 TMSB4X
TMT1B TNNC1 TNNI3 TNNT2 TNXB TPI1 TPM1 TPM2 TPM3 TPM4 TPT1 TRAC TTN TUBA1A TUBA1B TUBA4A TUBA8 TUBB TUBB4B TUBB6 TUFM UAP1 UBA52 UBB UBC
UBE2D3 UGP2 UQCR10 UQCR11 UQCRB UQCRC1 UQCRFS1 UQCRH UQCRQ VDAC1 VDAC2 VDAC3 VEGFB VMP1 VTN WDR1 WI2-1896O14 XIRP1 YBX1 YWHAE ZFP36 ZNF358 ZYX

Gene list: Cardiomyopathy (Dilated) Heart Cardiomyopathy (Dilated) GSE71613
Study: GSE71613
